Gene list: CPC008 HEPG2 6H-BRD-K17086338-10.0
Species: Homo sapiens
Database: Enrichr library LINCS L1000 Chem Pert
Set type: genes differentially expressed after treatment with a drug or compound
Resource: https://clue.io/

Up-regulated or higher (48):
- ACSBG1 (acyl-CoA synthetase bubblegum family member 1)
- ADAMTS7 (ADAM metallopeptidase with thrombospondin type 1 motif 7)
- AGO2 (argonaute RISC catalytic component 2)
- ARHGAP35 (Rho GTPase activating protein 35)
- ARIH1 (ariadne RBR E3 ubiquitin protein ligase 1)
- ATP11A (ATPase phospholipid transporting 11A)
- ATP2B1 (ATPase plasma membrane Ca2+ transporting 1)
- ATP5F1D (ATP synthase F1 subunit delta)
- ATXN10 (ataxin 10)
- BCLAF1 (BCL2 associated transcription factor 1)
- BMP10 (bone morphogenetic protein 10)
- C1orf35 (chromosome 1 open reading frame 35)
- CA4 (carbonic anhydrase 4)
- CARMIL1 (capping protein regulator and myosin 1 linker 1)
- CENPS (centromere protein S)
- CH25H (cholesterol 25-hydroxylase)
- CLDN15 (claudin 15)
- CPN2 (carboxypeptidase N subunit 2)
- CRTC3 (CREB regulated transcription coactivator 3)
- CYP51A1 (cytochrome P450 family 51 subfamily A member 1)
- DBH (dopamine beta-hydroxylase)
- DHRS7 (dehydrogenase/reductase 7)
- EML4 (EMAP like 4)
- EPOR (erythropoietin receptor)
- FAM149B1 (family with sequence similarity 149 member B1)
- FRMPD4 (FERM and PDZ domain containing 4)
- JPT2 (Jupiter microtubule associated homolog 2)
- KIF5C (kinesin family member 5C)
- LAP3 (leucine aminopeptidase 3)
- LEPR (leptin receptor)
- MRPL11 (mitochondrial ribosomal protein L11)
- PGRMC1 (progesterone receptor membrane component 1)
- PLSCR2 (phospholipid scramblase 2)
- PLSCR4 (phospholipid scramblase 4)
- PLXDC1 (plexin domain containing 1)
- PLXNA1 (plexin A1)
- RAB27A (RAB27A, member RAS oncogene family)
- RFX1 (regulatory factor X1)
- SH3BP5 (SH3 domain binding protein 5)
- SLC14A2 (solute carrier family 14 member 2)
- SLC29A1 (solute carrier family 29 member 1 (Augustine blood group))
- SLC30A10 (solute carrier family 30 member 10)
- SLC5A6 (solute carrier family 5 member 6)
- SOD2 (superoxide dismutase 2)
- SPINK2 (serine peptidase inhibitor Kazal type 2)
- SRC (SRC proto-oncogene, non-receptor tyrosine kinase)
- SRGN (serglycin)
- UTP14A (UTP14A small subunit processome component)

Down-regulated or lower (52):
- ARIH2 (ariadne RBR E3 ubiquitin protein ligase 2)
- GNA11 (G protein subunit alpha 11)
- EPS8 (EGFR pathway substrate 8, signaling adaptor)
- CCL22 (C-C motif chemokine ligand 22)
- DYRK2 (dual specificity tyrosine phosphorylation regulated kinase 2)
- ABR (ABR activator of RhoGEF and GTPase)
- TIMM17B (translocase of inner mitochondrial membrane 17B)
- ATP6V1D (ATPase H+ transporting V1 subunit D)
- ASGR1 (asialoglycoprotein receptor 1)
- AGGF1 (angiogenic factor with G-patch and FHA domains 1)
- CD4 (CD4 molecule)
- NMRK1 (nicotinamide riboside kinase 1)
- AP3S2 (adaptor related protein complex 3 subunit sigma 2)
- KDSR (3-ketodihydrosphingosine reductase)
- PKIG (cAMP-dependent protein kinase inhibitor gamma)
- FAT1 (FAT atypical cadherin 1)
- ARL3 (ARF like GTPase 3)
- CUL4B (cullin 4B)
- ATXN7L1 (ataxin 7 like 1)
- BRD3OS (BRD3 opposite strand)
- ADD3 (adducin 3)
- ACOX1 (acyl-CoA oxidase 1)
- ACKR2 (atypical chemokine receptor 2)
- CALM1 (calmodulin 1)
- IL21R (interleukin 21 receptor)
- PMP22 (peripheral myelin protein 22)
- IL1B (interleukin 1 beta)
- TOX4 (TOX high mobility group box family member 4)
- KLHL35 (kelch like family member 35)
- ATP5MJ (ATP synthase membrane subunit j)
- B4GALT4 (beta-1,4-galactosyltransferase 4)
- GNPDA1 (glucosamine-6-phosphate deaminase 1)
- OXCT1 (3-oxoacid CoA-transferase 1)
- DLGAP1 (DLG associated protein 1)
- CDC45 (cell division cycle 45)
- ATP6V0E1 (ATPase H+ transporting V0 subunit e1)
- ALOX5 (arachidonate 5-lipoxygenase)
- PYGL (glycogen phosphorylase L)
- PNLIPRP1 (pancreatic lipase related protein 1)
- BMP3 (bone morphogenetic protein 3)
- IL13RA1 (interleukin 13 receptor subunit alpha 1)
- IFNA2 (interferon alpha 2)
- NPBWR2 (neuropeptides B and W receptor 2)
- ABCC6 (ATP binding cassette subfamily C member 6)
- ICAM3 (intercellular adhesion molecule 3)
- DEXI (Dexi homolog)
- ASB1 (ankyrin repeat and SOCS box containing 1)
- ZNF821 (zinc finger protein 821)
- CAPNS1 (calpain small subunit 1)
- BABAM2 (BRISC and BRCA1 A complex member 2)
- ELF5 (E74 like ETS transcription factor 5)
- CDK19 (cyclin dependent kinase 19)
